Gene set: Mtdna Mutator Induced Pluripotent GSE133259 1
Species: Mus musculus
Database: Enrichr library RNAseq Automatic GEO Signatures Mouse
Study: GSE133259
Set type: genes differentially expressed between conditions of a GEO RNA-seq study

Up-regulated or higher (250):
3110053B16Rik, 5031439G07Rik, Acss1, Adss1, Afap1, Afdn, Agap1, Agpat3, Agrn, Ahnak, Ahnak2, Amotl1, Amotl2, Ank3, Ankrd12, App, Arfgef2, Arhgap10, Arhgap21, Arhgap26, Arhgef2, Arid3a, Arl4c, Atp6v0a1, Atxn1, Bach2,
Bahd1, Baiap2l1, Bhlhe40, Bhlhe41, Bmp7, Btg1, Cacna1b, Cacna1g, Cald1, Camk2d, Camta1, Card10, Ccn1, Cd63, Cdh3, Cds1, Cep170b, Clip1, Cln6, Copz2, Coro7, Cpeb2, Dennd5a, Dlg5, Dnaaf9,
Dnm1, Dop1b, Dsp, Dst, Dync1h1, Efemp1, Efna5, Endod1, Epb41l1, Epb41l3, Ephb2, Eps8l2, Fabp3, Fam107b, Fam76a, Fbln1, Fgfrl1, Fhip1a, Flnb, Flt4, Fndc3b, Fnip2, Frem2, Frmd6, Fryl,
Gab2, Gdi1, Gm16867, Gns, Gpc4, Gpx3, Grik3, Grn, Hexa, Hip1r, Hpcal1, Hspa12a, Hspg2, Igf1r, Igf2r, Insr, Iqsec1, Irf2bp2, Irs2, Irx2, Bri3, Itpkb, Jun, Kank1, Kazn,
Kif1a, Kif1c, Kif21a, Klc1, Klf6, Large1, Lats2, Ldhb, Lipg, Lrp1, Lrp5, Lrp8, Lrrc31, Lrrc8c, Man2a2, Map3k20, Map3k9, Mapre3, Med12l, Micall1, Mideas, Mroh1, Msi1, Mta1, Psap,
Mvb12b, Myh9, Myo18a, Myo1e, Myo6, Nfatc4, Notch1, Notch3, Npdc1, Nptxr, Nuak1, Nuak2, Nucb1, Numbl, Ogdhl, Palm, Parp4, Parva, Patj, Pcdhgc3, Pdcd6ip, Pde5a, Pdpn, Per3, Phactr2,
Phlpp1, Pid1, Piezo1, Pitx2, Plbd2, Plekhh1, Plekhh2, Plxna1, Plxnb2, Podxl, Ppl, Ppp4r1l-ps, Prom1, Prrc2b, Prrg3, Prtg, Ptgr3, Ptpn14, Rab11fip3, Rab11fip5, Rassf8, Rbms1, Rcan1, Reep5, Rell1,
Renbp, Rgs12, Rgs3, Rin1, Rnf157, Rnpepl1, Rora, RP23-145I16.3, Scamp1, Scarb1, Sdc4, Sec16a, Septin8, Setbp1, Setd7, Sgce, Shroom2, Sipa1l2, Slc12a7, Slc2a3, Slc5a3, Snx25, Snx29, Snx30, Soat1,
Sorbs1, Sorbs3, Specc1, Spsb1, Srebf2, Srgap1, St14, Stard8, Stx2, Stxbp5, Sulf2, Svil, Tanc2, Tbc1d17, Tbc1d9, Tbc1d9b, Tdrd7, Tgfbr3, Tjp3, Tle3, Tmcc2, Tmem184b, Tmem63b, Tmem94, Trappc9,
Trim56, Trp53i11, Tslp, Ttc7, Ttc7b, Tulp4, Uap1l1, Ube2h, Ulk2, Unc13a, Utrn, Vegfa, Vldlr, Wbp2, Whrn, Wipf3, Wipi1, Wnk2, Wwc2, Zbtb10, Zbtb7b, Zfp839, Zfyve26, Zhx2

Down-regulated or lower (250):
1700123O20Rik, 1810009A15Rik, 2310003L06Rik, 2610021A01Rik, 4930453N24Rik, Aasdhppt, Accsl, Actr6, AK010878, Aoah, Ap4s1, Apex1, Apoa2, Asf1a, Atp5mk, BC055324, Bche, Brca1, Btf3l4, Bud31, Bzw1, C1d, Cacybp, Ccdc40, Ccdc62,
Ccnb1ip1, Ccne2, Cenpp, Chchd2l2, Chek1, Chrna9, Cmah, Col6a5, Cops2, Cops3, Cops4, Crnkl1, Cyb5a, D16Ertd472e, D1Pas1, Dapp1, Dbr1, Dcun1d5, Ddx20, Ddx52, Dph3, Dpp4, Dpy30, Dtymk, Eef1akmt1,
Eef1e1, Eif1a, Eif2b1, Eloc, Eras, Erh, Exosc2, F8, Fancl, Fastkd5, Fbxo8, Fcf1, Foxp1, Fsd1l, Ftsj3, Gc, Gbx2, Gemin4, Gemin6, Gimap9, Cycs, Gm10177, Gm10241, Gm13147, Gm14295,
Gm14419, Gm17771, Gm20541, Gm21411, Gm21874, Gm4631, Gm6565, Gm6673, Gm6871, Gm8186, Gm8935, Gnpnat1, Gtf2b, Gtf2h2, Hal, Hikeshi, Hmgb1, Hspe1, Hus1, Ints13, Itpa, Kat2b, Kbtbd7, Kbtbd8, Krr1,
Lrrc49, Lsm3, Lsm5, Lsm8, Magoh, Med6, Mettl16, Mettl18, Mfap1b, Mns1, Mrpl11, Mrpl20, Mrpl35, Mrpl40, Mrpl42, Mrpl49, Mrps18c, Mrps22, Mrps31, Mtrf1, Mup6, Myo1f, Drg1, Ndufa5, Nedd8,
Nefh, Neto2, Nif3l1, Nifk, Nip7, Nlrc3, Nop10, Nufip2, Nup35, Nup37, Orc2, Otud6b, Pak1ip1, Pcna, Pdcd10, Pdss1, Pfdn4, Phf5a, Pno1, Pole2, Pole4, Rpa2, Polr2j, Polr2k, Polr3f,
Polr3g, Ppih, Ppp1r36dn, Ppp2r2d, Ppp2r3c, Prdx1, Prim1, Prorp, Psma2, Psma3, Psma4, Psmc6, Psmd13, Psmd14, Psmd6, Ptcd3, Ptpn4, Ptrh2, Pus10, Ramac, Rbis, Rbmxl1, Rfc4, Rmp64, Rpf1,
Rpf2, Rpl10l, Rsl24d1, Sclt1, Sdhd, Sf3b6, Ska1, Slbp, Slc25a32, Smpdl3b, Snrpb2, Snrpg, Snu13, Snx5, Spn, Srsf10, Ssbp1, Stk31, Sumo2, Syce1, Taf13, Taf7, Tcea1, Thoc1, Timcc,
Timm8a1, Tnfsf11, Toe1, Tomm5, Trmt11, Trmt5, Trnt1, Ttn, Tyw3, Ube2g1, Uqcrh, Utp6, Vamp3, Vwa3b, Wdr12, Wdr47, Wdr75, Xpo1, Ywhaq, Zbtb35, Zc3h8, Zfp1000, Zfp1001, Zfp1002, Zfp1004,
Zfp141, Zfp160, Zfp345, Zfp493, Zfp534, Zfp600, Zfp819, Zfp850, Zfp882, Zfp936, Zfp955b, Zfp971, Zfp977, Zfp978, Zfp979, Zfp980, Zfp981, Zfp985, Zfp986, Zfp987, Zfp989, Zfp997, Zfp998, Zmym1, Znhit3
